Organism: Homo sapiens
Source: Harmonizome dataset CM4AI KOLF21J CRISPRi Gene Perturbation Atlas
Set type: gene perturbation
Association: gene-gene perturbation associations by differential expression of gene A following perturbation of gene B
Measurement: gene expression by RNA-seq

Increased expression (219):
CD6, TMIGD1, GLRA3, SLC38A3, C1orf141, ARSF, ADRB1, SPEF1, KCNV1, PRL, PPP1R14C, CHI3L2, MBOAT4, PCDHGA4, EFCC1, MYADML2, CPLX4, MYO16, CCER2, COL15A1, CLEC9A, OR10A4, TMEM191B, WT1, SPDYE4,
PITX1, GPT, MYBPC1, ADGRG4, GPR151, CD163, TNFRSF6B, IGFL3, FBXL8, SMCO1, FGF6, F2, CYLC2, FAM9B, FSCN2, SLC39A12, ADAD2, ZAP70, GABRA6, RSPO1, SULT1A4, EMCN, PLCH2, KCNJ9, UCP1,
MS4A4A, SCGN, GC, RBM33-DT, CEACAM6, SRGN, KRT80, FRG2C, HTRA4, TRAPPC3L, FKBP6, VSIR, ANGPTL8, DERPC, CCN3, CFAP100, H2BC3, TEX13C, CALHM4, WNT16, DOK2, VTN, INHBB, HRH4, RAET1E,
CAPN14, CIMIP2C, FCGR2B, DMBX1, TLR6, TFEC, GLP2R, PTH, NPIPB8, HNF1A, SDR16C5, LY6K, GPR37L1, CIMAP1D, RP1, IL19, CTRB1, EDN2, CCL25, PCDHGB5, TMPPE, GP1BB, FBXO39, SPAG11A, KRT17,
SERPINB3, RORC, IL25, FCN1, PDCD1, TAGAP, PLA2G12B, KLHL6, MUC13, NUPR1, DRD1, HELT, ZNF80, SLC6A13, C20orf144, WFDC1, WFDC5, CHRNA1, CHI3L1, CHRNA6, IL9R, CRYBB2, PRSS56, NUTM2D, GOLGA8M,
IL18RAP, SRD5A2, SSX1, WFDC6, LHB, NPY2R, NCF1, LYZL1, ZNF831, AMER2, TAS2R43, PSMA8, CST7, LRRN4, ACSM4, EPX, OR52N2, DNAJC22, OR4D10, STMND1, SLC17A6, IMPG2, ACRBP, CCR9, POLA2,
ZNF639, IFIT2, CRLF2, MORC2, KMO, INO80B, WIPI1, TMEM198, EML5, ZNF45, MRPL11, SLC2A12, MRPS10, GMFG, BCLAF1, INKA1, QARS1, MLXIP, ZNF491, PGAM2, PDGFB, FJX1, PPP6R1, DCST1, REV1,
SPAG16, ETV3L, FBXO47, RMND1, BTK, JAML, APEX1, LONP1, HTATIP2, DDIAS, PTPN1, PDE1A, TPM4, PLA2G2C, FCN3, NFAM1, CHRNA10, CD8B, LOXL4, CBFA2T3, ACADL, FAM3D, CABP4, CLVS1, SPINK6,
LOX, AHNAK, RAB24, SLC16A5, MRPL27, BCCIP, GDF3, NPIPB11, MARK1, CISD2, TSR3, PEX11A, SLC25A5, CYB5D1, EDF1, PSMC2, UBE2J2, POLR1H, RIMS4

Decreased expression (111):
- TGM2 (transglutaminase 2)
- CCDC78 (coiled-coil domain containing 78)
- NFIX (nuclear factor I X)
- TDRD6 (tudor domain containing 6)
- FAM131C (family with sequence similarity 131 member C)
- GALNTL5 (polypeptide N-acetylgalactosaminyltransferase like 5)
- TXNDC8 (thioredoxin domain containing 8)
- HORMAD1 (HORMA domain containing 1)
- CBX8 (chromobox 8)
- RGPD3 (RANBP2 like and GRIP domain containing 3)
- TMC4 (transmembrane channel like 4)
- BIRC3 (baculoviral IAP repeat containing 3)
- SLC51B (SLC51 subunit beta)
- NAPSA (napsin A aspartic peptidase)
- OPRK1 (opioid receptor kappa 1)
- C20orf204 (chromosome 20 open reading frame 204)
- DNAAF6 (dynein axonemal assembly factor 6)
- LY6H (lymphocyte antigen 6 family member H)
- CCNA1 (cyclin A1)
- PRG4 (proteoglycan 4)
- TEX53 (testis expressed 53)
- MSX1 (msh homeobox 1)
- AKR7A3 (aldo-keto reductase family 7 member A3)
- ZNF98 (zinc finger protein 98)
- NPAS2 (neuronal PAS domain protein 2)
- FOXI3 (forkhead box I3)
- HSD17B7 (hydroxysteroid 17-beta dehydrogenase 7)
- TATDN2 (TatD DNase domain containing 2)
- CATSPERD (catsper channel auxiliary subunit delta)
- MRPS5 (mitochondrial ribosomal protein S5)
- CDS1 (CDP-diacylglycerol synthase 1)
- PRDM10 (PR/SET domain 10)
- BRIX1 (biogenesis of ribosomes BRX1)
- IER3 (immediate early response 3)
- OXCT1 (3-oxoacid CoA-transferase 1)
- MMAB (metabolism of cobalamin associated B)
- TMED6 (transmembrane p24 trafficking protein 6)
- NXPH4 (neurexophilin 4)
- SNPH (syntaphilin)
- MYH15 (myosin heavy chain 15)
- IDH3A (isocitrate dehydrogenase (NAD(+)) 3 catalytic subunit alpha)
- RNF169 (ring finger protein 169)
- SLC2A6 (solute carrier family 2 member 6)
- DYSF (dysferlin)
- MYO7A (myosin VIIA)
- FN3K (fructosamine 3 kinase)
- CMC2 (C-X9-C motif containing 2)
- TSPAN7 (tetraspanin 7)
- METTL8 (methyltransferase 8, tRNA N3-cytidine)
- ESYT3 (extended synaptotagmin 3)
- EPB41L5 (erythrocyte membrane protein band 4.1 like 5)
- WDR74 (WD repeat domain 74)
- SPESP1 (sperm equatorial segment protein 1)
- UBR7 (ubiquitin protein ligase E3 component n-recognin 7)
- ISOC2 (isochorismatase domain containing 2)
- RALY (RALY heterogeneous nuclear ribonucleoprotein)
- PRRT4 (proline rich transmembrane protein 4)
- ACSBG2 (acyl-CoA synthetase bubblegum family member 2)
- CORT (cortistatin)
- BHLHE40 (basic helix-loop-helix family member e40)
- ZPBP (zona pellucida binding protein)
- ATAD3B (ATPase family AAA domain containing 3B)
- NFIC (nuclear factor I C)
- ADAMTS19 (ADAM metallopeptidase with thrombospondin type 1 motif 19)
- ASPG (asparaginase)
- NIT2 (nitrilase family member 2)
- CNDP1 (carnosine dipeptidase 1)
- WFDC2 (WAP four-disulfide core domain 2)
- ZNF445 (zinc finger protein 445)
- RAI2 (retinoic acid induced 2)
- DYNC1I2 (dynein cytoplasmic 1 intermediate chain 2)
- TGFB1 (transforming growth factor beta 1)
- OTULINL (OTU deubiquitinase with linear linkage specificity like)
- RNF41 (ring finger protein 41)
- MAP1A (microtubule associated protein 1A)
- XKR6 (XK related 6)
- TRAF3IP2 (TRAF3 interacting protein 2)
- RAB26 (RAB26, member RAS oncogene family)
- CTC1 (CST telomere replication complex component 1)
- HSD17B11 (hydroxysteroid 17-beta dehydrogenase 11)
- TMEM144 (transmembrane protein 144)
- KLHL29 (kelch like family member 29)
- RALGAPA2 (Ral GTPase activating protein catalytic subunit alpha 2)
- MRPS35 (mitochondrial ribosomal protein S35)
- ASS1 (argininosuccinate synthase 1)
- MANBA (mannosidase beta)
- NT5DC2 (5'-nucleotidase domain containing 2)
- FUBP3 (far upstream element binding protein 3)
- SYCE3 (synaptonemal complex central element protein 3)
- OVGP1 (oviductal glycoprotein 1)
- KIF6 (kinesin family member 6)
- SCN4A (sodium voltage-gated channel alpha subunit 4)
- RWDD2B (RWD domain containing 2B)
- KCNQ4 (potassium voltage-gated channel subfamily Q member 4)
- VPS50 (VPS50 subunit of EARP/GARPII complex)
- ZNF562 (zinc finger protein 562)
- RXRA (retinoid X receptor alpha)
- RPH3A (rabphilin 3A)
- MCM3 (minichromosome maintenance complex component 3)
- SASH1 (SAM and SH3 domain containing 1)
- ZNF432 (zinc finger protein 432)
- GAMT (guanidinoacetate N-methyltransferase)
- KPNA7 (karyopherin subunit alpha 7)
- FMNL2 (formin like 2)
- MRPS6 (mitochondrial ribosomal protein S6)
- ZCCHC4 (zinc finger CCHC-type containing 4)
- TXNDC16 (thioredoxin domain containing 16)
- PRXL2C (peroxiredoxin like 2C)
- TRIB3 (tribbles pseudokinase 3)
- CIMAP3 (ciliary microtubule associated protein 3)
- CLDN18 (claudin 18)

Gene list: TMEM80
transmembrane protein 80 (NCBI Entrez Gene Database, 283232)
